Gene set: Adaptations Underlie Vulnerabilities Chemoresistant GSE111920 2
Species: Homo sapiens
Database: Enrichr library RNAseq Automatic GEO Signatures Human
Study: GSE111920
Set type: genes differentially expressed between conditions of a GEO RNA-seq study

Up-regulated or higher (249):
CDCA5, SDR42E1, RAPGEF6, CDH11, CCDC150P1, SEC14L4, OFCC1, ACSL6, UQCRQ, EGFL6, TAOK3, NPR3, ZSWIM6, CXCL5, PHLDB2, IL24, MYO10, KNL1, NAV3, DKK1, IMP3, EFEMP1, KIF23, NEDD9, RHBDL3,
CIART, ARL9, COX5A, PLEKHB2, ZNF736, RASGRP1, PRTG, SIN3A, FLI1, MYPN, SNX1, TEX11, BMPER, ALDH7A1, CIT, LAIR1, KCND2, TMC5, LYPD6, LIFR, PDGFRA, TNFAIP8, EPB41L3, KIF5A, CPXM2,
SKIC8, PCDHB13, ADI1, TNFRSF11B, LMTK2, PRDM6, SPATA13, ZNF394, PALM2AKAP2, GPR3, FASTKD5, ITGB8, NPTX2, ADAMTS6, ISCA1, COXFA4, CLMP, SAA2-SAA4, ZIC3, DOCK5, ZNF253, TUBBP1, CARD6, OIP5, XTBD1,
NUSAP1, ZSCAN21, TNFAIP6, FAP, GPR176, S1PR3, CTSV, PITPNC1, B3GALT1, PHF14, CCDC80, PPIB, FLVCR1, CKMT1B, IL36B, MARCHF3, IDH3A, PIK3R3, MRPL34, KBTBD4, INTS10, CCNB1, CDX2, ADAMTS9, DAND5,
COX7C, H2BC1, KIF20A, CA12, TENM2, CENPF, GLIS3, SLC27A2, HSD17B4, ST6GALNAC5, SYT11, BUB1B, NFATC4, BAZ1B, CHRNA3, ARHGAP18, HSD11B1, PPIC, HMGCR, ARPC1A, HSPA8, APOBEC3B, ANXA8L1, PAQR5, IMP4,
ZNF563, NPTX1, RCAN1, ERCC3, CCDC181, ATP8B4, ZNF714, TMTC2, RND3, AOPEP, DEPDC1B, VN1R81P, VGLL3, MRPS27, ZSCAN25, MRM2, CASP10, GREM1, ELOVL6, SAA1, NEIL2, CEP152, NDUFS3, SKP1, SEMA6D,
PTGER4, SPAG5, CXCL6, ZNF85, DAW1, SLFN11, FAM53C, ARHGAP11A, CENPP, ZNF430, STEAP1, CPAP, PTGS1, WDR33, ZNF724, DNAJB1, DOCK10, GLIPR1, ATP5MC3, SLC22A5, ERCC6L, FKBP11, SERPINB2, POLR2D, CD163L1,
POLR3G, FHIP1A, GBP1, CIAO2A, SNUPN, TPM2, PLPP3, PRUNE2, BUD23, GPRC5B, TFPI2, MT1A, SEMA3C, NID2, CCDC85A, AC011043.1, SSTR1, TCEA3, PRSS3, TICRR, MORF4L1, ENOX1, IRAK3, CKS2, MMP14,
ATPSCKMT, LYRM7, TUBA4A, SRP14, FBN2, AKR1C1, ZKSCAN5, SGK1, ATP5MF, SERPINE1, H2BP2, HTRA3, DHFR, RUNX3, ARMCX2, NFKBIZ, CDCA2, CSPG4, CKMT1A, NDUFB3, SLC39A10, ELL2, ANXA8, IWS1, VMA22,
GASK1B, ALPK3, TRMU, TMEM52B, SLC1A1, OLR1, ARHGAP11B, ZNF630, POMZP3, PLK2, FAM111A, COL12A1, CSRP2, CXCL1, BMP5, LANCL3, LBH, MACROH2A1, BRD8, POP7, INPP1, ZNF3, MPP4, CSF3

Down-regulated or lower (250):
ABHD3, AC084219.2, ADGRG6, AJAP1, AK7, AKIP1, ALDH1L2, ALOX5, ALX1, AMDHD1, ANK2, APOL6, APOLD1, AREG, ASTN1, ATP10A, ATP2B1, B3GALNT1, B3GAT1, BACE2, BCL11A, BTBD9, BTG1, C14orf132, C19orf33,
C1RL, C6orf62, CA2, CCN3, CCNG1, CD72, CDC42EP5, CEACAM1, CHI3L1, CHST11, CLGN, CLINT1, CLSTN2, CNNM1, CNTN4, COL8A2, COLGALT2, CSAG2, CTD-2138O14.1, CTNNA2, CXCL12, CYLC1, CYP4V2, CYRIA, DCBLD2,
DDX60, DDX60L, DENND10, DENND5A, DISC1, DKK3, DMRT2, DNAJC6, DPP10, DRC11, DUSP5, DUSP6, EBF3, EFHD1, EIF3F, EMB, EMP1, ENO2, EPAS1, EREG, ERICH5, ERRFI1, ESRP1, FBXO36, FRG1JP,
GABRA5, GABRB3, GAS7, GLI3, GPC6, GRB10, H1-1, H4C9, HKDC1, HMMR, HNF4G, HOOK1, HOXB7, HS6ST2, HTR3A, IFI44, IFI44L, IFIH1, IFNA14, IGDCC4, IGF2BP2, IL18, IL31RA, IL6ST, INA,
INSYN2B, IRX2, ITGA2, KCNMA1, KCNT2, KIAA0040, KIAA0408, KIF1A, KIFAP3, KLF11, KRT8, LAMC2, LINC01556, LINGO2, LRATD1, LRATD2, LXN, LYPD8, MAEL, MAP3K15, MAP7D2, MAT2B, MCAM, MORN4, MR1,
MROH2B, MSLN, MTRR, MYO7A, NALF1, NCF2, NHSL2, NIBAN1, NIPAL4, NLGN4X, NPC1, NUDCD2, NUDT10, NUP62CL, OAS1, OPTN, OTUB2, PAPPA2, PARP14, PCDHB5, PEG3, PELO, POC1B, PPIL6, PPL,
PPP4R1L, PRKCB, PRKCE, PTPN13, PTPN21, PTPRN, PYGL, QPCT, RASAL2, RET, RGS17, RGS9, RHBDD1, RNF157, RP1, RP11-157G21.2, RP11-298I3.5, RP11-475C16.1, RPL27A, RPS17P11, S100A10, S100A8, S100A9, SALL1, SEPTIN7P9,
SERPINA1, SERPINE2, SERPINH1, SFMBT2, SH3BGRL, SHFL, SIGLEC9, SLC22A3, SLC35F1, SLC6A15, SLFN5, SLU7, SNHG32, SNX18, SNX19, SOX11, SP110, SP140, SPARC, SPHKAP, SRPX2, STC2, STK32A, STK33, SULF1,
SUN3, TAFA5, TBX19, TCAM1P, TCN2, THG1L, THSD7A, TIMP3, TINCR, TLR3, TMEM268, TMEM41B, TNFSF4, TNNC1, TOX2, TPR, TRIB2, TRIM25, TRIM27, TRIM59, TRIML1, TRIML2, TRO, TSHZ2, TTC7B,
TUB, TUNAR, TXNIP, TYRP1, UBA7, USP44, VWDE, WARS1, WBP1L, ZCCHC18, ZFP28, ZFP82, ZFP90, ZNF185, ZNF223, ZNF254, ZNF33B, ZNF354C, ZNF418, ZNF429, ZNF536, ZNF548, ZNF711, ZNF880, ZSCAN18
